Organism: Homo sapiens
Source: Harmonizome dataset Tahoe Therapeutics Tahoe 100M Perturbation Atlas
Set type: drug perturbation
Association: gene-drug perturbation associations by differential expression of gene following drug perturbation
Measurement: gene expression by RNA-seq

Increased expression (100):
COL6A3, NALF1, INHBA, COL1A1, AKAP12, PRKG1, HMGA2, SERPINE1, MYO10, ADAMTS6, COL1A2, JARID2, ADAMTS12, ABI3BP, KCNMA1, DCBLD2, CDH13, AHNAK, PAPPA, MMAB, ASPH, UACA, NAV1, PHLDA1, PDE3A,
EXT1, SEMA5A, FN1, UBE2E2, CALD1, RAD51B, GLIS3, PITPNC1, CXCL8, WNT5A, PRSS23, DIAPH2, OXR1, KIAA1549L, RAI14, MED13L, COL6A2, VCL, PRR16, PLOD2, PDE4D, COL3A1, CDK6, HSP90AA1, ATP13A3,
GREM1, MAP4K4, PTK2, PSD3, EGFR, ANKRD12, AGAP1, COL6A1, FNDC3B, TRIO, ITPR1, POTEF, HIPK2, LPP, MMP1, TANC2, FRMD6, IMMP2L, PRELID2, ADGRB3, ABCA1, NCKAP5, ROBO2, SEPTIN11, DSPP,
SAMD3, RASAL2, MMP12, PDLIM5, ARHGAP22, ANO6, FBN1, DDX60, CAV1, ACTR3, PPFIBP1, ERRFI1, CTNNA1, SUPT3H, SLC5A3, SRGAP1, TEAD1, EXOC4, SAMD4A, MYO1E, SLC8A1, NECTIN3, ITGB3, CCDC102B, SERPINE2

Decreased expression (100):
- GAPDH (glyceraldehyde-3-phosphate dehydrogenase)
- STC1 (stanniocalcin 1)
- NDRG1 (N-myc downstream regulated 1)
- VIM (vimentin)
- ADM (adrenomedullin)
- MT2A (metallothionein 2A)
- HSP90B1 (heat shock protein 90 beta family member 1)
- SPAG9 (sperm associated antigen 9)
- HSPA5 (heat shock protein family A (Hsp70) member 5)
- GOLGA4 (golgin A4)
- FTL (ferritin light chain)
- P4HB (prolyl 4-hydroxylase subunit beta)
- FAM13A (family with sequence similarity 13 member A)
- P4HA1 (prolyl 4-hydroxylase subunit alpha 1)
- DSCAM (DS cell adhesion molecule)
- B2M (beta-2-microglobulin)
- MYH9 (myosin heavy chain 9)
- PABPC1 (poly(A) binding protein cytoplasmic 1)
- TM4SF1 (transmembrane 4 L six family member 1)
- SLC2A3 (solute carrier family 2 member 3)
- EEF2 (eukaryotic translation elongation factor 2)
- EIF1 (eukaryotic translation initiation factor 1)
- REV3L (REV3 like, DNA directed polymerase zeta catalytic subunit)
- SRP54 (signal recognition particle 54)
- CALR (calreticulin)
- TAF1D (TATA-box binding protein associated factor, RNA polymerase I subunit D)
- MDM2 (MDM2 proto-oncogene)
- CLTC (clathrin heavy chain)
- RPS6 (ribosomal protein S6)
- BNIP3L (BCL2 interacting protein 3 like)
- GBE1 (1,4-alpha-glucan branching enzyme 1)
- MXI1 (MAX interactor 1, dimerization protein)
- POLR2A (RNA polymerase II subunit A)
- PTMA (prothymosin alpha)
- RUNX1 (RUNX family transcription factor 1)
- APOLD1 (apolipoprotein L domain containing 1)
- BRD2 (bromodomain containing 2)
- RPS2 (ribosomal protein S2)
- SRGN (serglycin)
- ZNF292 (zinc finger protein 292)
- TXNIP (thioredoxin interacting protein)
- OGA (O-GlcNAcase)
- VEGFA (vascular endothelial growth factor A)
- ARF4 (ARF GTPase 4)
- RPL19 (ribosomal protein L19)
- AKAP9 (A-kinase anchoring protein 9)
- LOX (lysyl oxidase)
- GLG1 (golgi glycoprotein 1)
- ARHGAP21 (Rho GTPase activating protein 21)
- HLA-E (major histocompatibility complex, class I, E)
- LOXL2 (lysyl oxidase like 2)
- RPL26 (ribosomal protein L26)
- HILPDA (hypoxia inducible lipid droplet associated)
- HLA-B (major histocompatibility complex, class I, B)
- BIRC6 (baculoviral IAP repeat containing 6)
- GOLT1B (golgi transport 1B)
- COPA (coat protein complex I subunit alpha)
- SOD2 (superoxide dismutase 2)
- NAA16 (N-alpha-acetyltransferase 16, NatA auxiliary subunit)
- PLEKHA5 (pleckstrin homology domain containing A5)
- SETD5 (SET domain containing 5)
- RPL37A (ribosomal protein L37a)
- UGCG (UDP-glucose ceramide glucosyltransferase)
- TPT1 (tumor protein, translationally-controlled 1)
- MAP3K2 (mitogen-activated protein kinase kinase kinase 2)
- NUCB2 (nucleobindin 2)
- MORF4L2 (mortality factor 4 like 2)
- RPL32 (ribosomal protein L32)
- ADAM9 (ADAM metallopeptidase domain 9)
- SLC6A6 (solute carrier family 6 member 6)
- SERF2 (small EDRK-rich factor 2)
- SPTBN1 (spectrin beta, non-erythrocytic 1)
- CCDC88A (coiled-coil and HOOK domain protein 88A)
- USP37 (ubiquitin specific peptidase 37)
- RPS3 (ribosomal protein S3)
- DDIT4 (DNA damage inducible transcript 4)
- LCORL (ligand dependent nuclear receptor corepressor like)
- BHLHE40 (basic helix-loop-helix family member e40)
- TMF1 (TATA element modulatory factor 1)
- WASF2 (WASP family member 2)
- ADAMTS16 (ADAM metallopeptidase with thrombospondin type 1 motif 16)
- ZNF654 (zinc finger protein 654)
- COG5 (component of oligomeric golgi complex 5)
- AMPD3 (adenosine monophosphate deaminase 3)
- RND3 (Rho family GTPase 3)
- KDM3A (lysine demethylase 3A)
- MTSS1 (MTSS I-BAR domain containing 1)
- DDX3Y (DEAD-box helicase 3 Y-linked)
- CALU (calumenin)
- LMNA (lamin A/C)
- NKTR (natural killer cell triggering receptor)
- RPS13 (ribosomal protein S13)
- YBX3 (Y-box binding protein 3)
- SUCO (SUN domain containing ossification factor)
- CDC27 (cell division cycle 27)
- ABL1 (ABL proto-oncogene 1, non-receptor tyrosine kinase)
- ANKRD28 (ankyrin repeat domain 28)
- HMGB2 (high mobility group box 2)
- NAP1L1 (nucleosome assembly protein 1 like 1)
- SEC22A (SEC22 homolog A, vesicle trafficking protein)

Gene list: Benproperine (phosphate)_hTERT-HPNE
Benproperine (phosphate) perturbation in hTERT-HPNE cell line (Tahoe Therapeutics)
